Organism: Homo sapiens
Source: Harmonizome dataset LINCS L1000 CMAP CRISPR Knockout Consensus Signatures
Set type: gene perturbation
Association: gene-gene associations by differential expression of gene A following perturbation of gene B
Measurement: gene expression by L1000 assay

Increased expression (250):
NFATC3, IFITM1, GNAS, CEACAM6, MCOLN1, TGM2, SNCA, AOC1, LCN2, SIRT3, RNF167, STAT3, ENPP4, MLPH, JPT2, PPBP, IFITM2, ATP8A1, SFTPA2, S100A12, LTA4H, FAXDC2, C5AR1, EIF1AY, FCGR3B,
HLA-DQA1, GCA, RNF144A, PTCH1, CEACAM5, SFRP1, LAMP3, SEMA4D, SLC5A6, SORL1, SELENBP1, CDH1, SORD, PRKCB, FXYD3, TREM1, PIP5K1B, CLDN3, CYP1B1, GALNT12, COG7, ZFP36L1, SELL, KRT19, IGFBP4,
GREB1, TARBP1, RHOB, GALNT11, XYLT1, FCN1, CFI, RPRD2, AQP9, TM7SF2, EIF2AK2, CCL4, ERAP2, BCL2A1, IFI27, SCNN1A, ZNF274, TARP, CYP4F3, MBOAT7, RCBTB2, IFITM3, IL2RG, GALC, LEFTY1,
RNASET2, NEBL, ALDH1A2, AMPD3, TRIB2, RNF43, LPCAT1, NR2F2, ALAD, ITGAM, IGFBP5, AMACR, SERPINA1, LAMP5, COLEC12, CAPN3, CXCL1, C14orf132, PPM1H, SMG7, AGPAT1, GNAQ, GPR65, AGR2, RNF130,
CD177, ACSM3, KDM5D, CASC3, COCH, ADCY1, MMP8, MPP1, IL2RB, FEZ1, OAS1, KIF21B, PRF1, EPHB2, DLK1, SH3YL1, SVIL, LYN, FUS, CXCR2, GOLGA8H, ARID4A, RAD23B, PADI2, TTC3,
HS3ST2, FAR2, ENC1, TMC5, DHCR24, IFI44L, CADPS2, PCYOX1L, LDB2, CTSD, ALOX5AP, FGR, TP53I11, ZDHHC7, PRPF4, ACP5, SMC6, BIN2, FBXW2, CTSW, FAM171A1, PLBD1, ANXA6, IGFBP2, OAS2,
LGALS1, KLRK1, PARM1, SLC2A4RG, DHRS9, CEACAM8, SPINT2, CCNG1, TRIM68, RRBP1, ITGA4, SATB2, PRR5L, RAB5B, NIBAN1, SASH3, GPRC5A, LCP2, EPCAM, TCAF1, PDIA3, S100A11, PTPN22, OGDHL, STK38,
RPS4Y1, PF4, CELSR2, CUX2, NUDT4, IL18RAP, G6PD, MAST3, SIDT2, SLC6A14, PIP4K2A, SFTPC, MLEC, GLO1, SIDT1, CYP27A1, PNMA2, CARM1, EPHX1, IGLL1, CEACAM1, ECHDC2, ENDOD1, KAZN, ALDH1A3,
HBD, ARL4C, GABARAPL1, CCL5, ASCL1, TCN1, FAM30A, ADIPOR1, SRPX, GSTA4, CAPRIN1, PSIP1, SPOCK2, IVNS1ABP, ALDH3A2, BPGM, MUC5B, MAN1C1, SMAGP, ZMAT3, AP2A2, SLC39A8, ADRA2A, SERPINE2, NFE2,
JUND, NDUFA10, ATP10B, TOMM20, JAKMIP2, PTPN4, CDH3, GPR107, CDC20, SERPINA3, LDLRAP1, PBX2P1, TJP2, ALDH2, CNTNAP2, SALL1, IKZF1, ASS1, FLOT2, ALDH3B1, LRIG1, MYCN, CAMK2N1, CES1, YKT6

Decreased expression (250):
CA2, MAP7, CXCL9, CLU, ADIRF, LOX, DNAJA3, FABP4, SLC38A1, PUF60, NNMT, MFAP5, KRT14, CFH, PMP22, SNAI2, KRT17, SERPINB5, HSD17B2, SGCE, AKR1C3, MIR22HG, ARNT2, ASPH, GNG11,
PSCA, CXCL10, RGS13, RGCC, GJA1, IL18, WDR7, EFNA1, BAD, CFD, CRIP1, PAN2, CPE, SEMA6A, LUM, TIMP3, DEPP1, F13A1, CD40, CCL19, LGALS4, ADAMDEC1, PDE10A, ZNF395, DSE,
PEG10, CCL2, SPINK1, GREM1, FADS3, AMDHD2, NUPR1, SCGB2A1, COL11A1, SLC30A1, SSBP2, SLC39A14, COL15A1, WTAP, TMEM45A, CD163, SOD2, HSPA1A, MAP3K7CL, SCRG1, MBD2, SST, TFF2, TMPRSS4, GCH1,
FCGBP, ABHD3, ORC1, PPP1R3C, RIN2, KRT7, IL15, PCK1, ID3, TSPAN12, CRYAB, TCF4, ARHGAP29, CSTA, AMIGO2, NRCAM, PTPRM, MRPS28, MTCL1, TFEC, CCNC, DCTN6, TNS3, STC1, CALD1,
PLA2G2A, TCEAL9, GSTA1, CXCL11, KLK5, LHFPL2, MRPL18, KRAS, ATP2B1, EMP1, ETS2, ENPP2, GPAA1, JMJD6, PDGFRL, SLC39A6, DDX21, ZBTB35, ZEB1, ATG101, ADAM28, TPM2, TAGLN, S100A2, CD55,
CYC1, METRN, MMP3, CIAO3, MARCKS, DCN, BICC1, MOB4, PXDN, SULT1C2, CAV2, CD1E, NFATC1, SGK1, TXNL4A, C1QB, PERP, PLXDC1, PDLIM3, AKR1C1, CHMP2B, MRPL13, RAB1A, ELK3, PLA2G4A,
KHDRBS3, SCGB1D2, RTN2, PLK1, SPHK1, TM4SF1, DCLK1, GAREM1, FAM13A, FILIP1L, TXNDC9, IMPA1, HEY1, LCP1, SCGN, ANGPT2, ATF3, CCN3, OLFML2B, LY96, ANXA10, GRAMD2B, COL3A1, SLC7A11, TENT4A,
MRTO4, SPRED2, VSIG4, PFKFB3, AKR1B10, PLAAT3, TWF1, PDK4, BTG3, MMP2, CXCL13, RNF138, BHLHE41, DDX3X, RAB32, LRP12, STIP1, KRT23, MMP1, GPRC5B, LRRC1, YAF2, TESK1, TNNT1, KLHL41,
TMEM70, PAGE1, MAPK6, DOCK9, ISG20, TXNL1, PROCR, COXFA4L2, TAF9, RGS5, CARD10, ADAM12, PXDC1, GBP1, CYB5A, MEX3C, MT1X, PDCD6, GKN1, NR4A2, ARL14, MOCOS, TMEM243, NEAT1, SLC38A2,
TNNI1, ITGA6, GOLGA8A, RBFA, TNNI2, RAI2, UBE2B, CCN2, PTS, PSMD12, CRP, FAM13B, HHEX, VPS4B, MRPS30, ETNK1, CCL8, DDX47, SLC31A2, SSPN, PANX1, PAWR, MNAT1, HOXC6, COL10A1

Set: PROK2
prokineticin 2. This gene encodes a protein expressed in the suprachiasmatic nucleus (SCN) circadian clock that may function as the output component of the circadian clock. The secreted form of the encoded protein may also serve as a chemoattractant for neuronal precursor cells in the olfactory bulb. Proteins from other vertebrates which are similar to this gene product were isolated based on homology to snake venom and secretions from frog skin, and have been shown to have diverse functions. Mutations in this gene are associated with Kallmann syndrome 4. Multiple transcript variants encoding different isoforms have been found for this gene. [provided by RefSeq, Jul 2008] (NCBI Entrez Gene Database, 60675)
Link: https://ncbi.nlm.nih.gov/gene/60675
